Set: TRPM7_defectivemutant_306_GSE23102
Species: Homo sapiens
Database: Harmonizome dataset GEO Signatures of Differentially Expressed Genes for Kinase Perturbations
Study: GSE23102
Link: http://www.ncbi.nlm.nih.gov/geo/query/acc.cgi?acc=GSE23102
Set type: kinase perturbation
Association: gene-kinase associations by differential expression of gene following perturbation of kinase
Measurement: gene expression by microarray

Increased expression (300):
NUBP1, KIF11, CTCF, PCBP2, MPHOSPH9, GATC, FAM13A, MRPL48, TCP1, AKAP8L, DIS3, SCAF8, COL10A1, RC3H1, SMARCE1, CTPS2, FECH, FAM217B, IPO7, THUMPD1, UBE2G1, PREPL, SLC35B4, EIF3A, RTF1,
RBM8A, FAN1, NUFIP2, MYO5C, RLIG1, NEMF, CENPU, HNRNPR, CCT5, RCC2, BIRC5, IBA57, RIOK2, GATD1, ZZZ3, HK3, TOP1, MFF, EXOSC6, DAZAP1, HEY1, CYFIP2, ZMAT2, SYNGR2, ACSL1,
MRPS35, PPIL3, NCBP2, DDX18, C11ORF48, C5orf24, ZBTB16, APOM, YRDC, GPBP1, H1-4, CRBN, PPP2R5E, ADAT1, SYNCRIP, CUEDC2, SLC16A1, STAT1, TMEM50A, PTTG1IP, TRMT13, AIP, BAIAP2L1, FAM8A1, SCAMP1,
MKNK1, DNAJC19, ACP6, TMEM164, EPHA7, GNPNAT1, ANAPC7, RPL37, TMED4, PLPP3, NDUFS1, SGSM3, GGCT, SAR1A, YWHAG, SPIN1, RPL22, EMC1, PIK3R1, LOC100287497, NPTX1, CNKSR2, BIN3, AR, NPTX2,
CSTB, CRIPAK, GFUS, UACA, TTC3, LMAN2L, ANKS1A, AK4, SERF2, MGAT2, NPCDR1, TMC5, GRK6, TPR, AGPAT3, PAG1, HACD3, PHB1, AFG2B, EIF4E2, LRRC8A, TCF4, APRT, SLU7, CCDC6,
PRPF19, DGAT2, B4GALT5, SLC30A7, ECPAS, MCM10, ZNF638, SNX15, ZIC2, SMARCA2, BUD23, EFR3A, TMEM170A, GARRE1, CFAP20DC, API5, UBE2L3, GINS3, TMEM18, FAM162A, EPHX1, ORC3, ATAD1, ATG4A, NAT1,
HIGD1A, UBAP2L, CCDC47, ANAPC4, DHRS11, RUSC1-AS1, HACD2, VTI1B, ZCCHC3, LOC101928731, MRPL49, COX15, ZNF148, KBTBD11, BCL2L11, FH, NUP98, INTS2, FOXA1, SRSF1, NOLC1, FEN1, BAG2, LYRM7, METTL8,
SF3A3, TSPAN7, LOC284023, ADRA2A, SAP18, SEC23IP, GALM, LOC100288152, NUMB, DPY19L3, GDE1, GCN1, PPP1CC, F8, PSMC2, PTPN12, C1orf21, GPHN, CHMP4B, WDR48, FUBP3, HNRNPA3, IMP3, GPM6B, ID4,
TOMM34, IPO9, SDC2, POLR1G, TIGD4, HNRNPC, BCR, TMEM147, DHCR24, SLC26A2, BTBD6, RFC5, MID1, SLK, TEX261, SSR1, CBX6, RC3H2, HYCC2, PTP4A2, PFN2, SLBP, TSPAN13, KRR1, SON,
DEPDC1, LCLAT1, HOXA-AS2, KLHL15, POLR1B, KPNA1, ZC3HAV1, LRRC58, EARS2, ETNK1, BLM, GPD1L, RPS28, HARS1, THNSL2, SREK1IP1, SKP2, PFAS, MAP3K20, PRRC2B, CDK12, SGO2, DNAJC11, SLC7A6, RRP15,
POLE2, ASCC3, ZBTB9, MARK3, PIK3C3, ELOVL4, ZNF337, DERL2, TALDO1, BMPR1A, CHAMP1, JPT1, BLTP2, E2F2, ATRN, ZNF678, MFSD8, NDUFA8, POP4, EIF2S1, ZRANB1, KRABD2, SIMC1, KDM3B, SLC35B2,
INSYN1, CDH5, MAOA, BRMS1, VTA1, C6orf89, MTMR4, HDAC1, PCDH7, PDLIM5, ANKS6, UBR7, ABCC10, ZNHIT1, HMOX2, CTSH, IGFLR1, RAD18, MCTP1, COA7, BRIP1, VCP, CIAO1, TMEM41A, TAP1

Decreased expression (300):
VGLL4, EIF5, RRAS2, BBS2, CLIC1, PYCR2, GSDME, NME7, C9orf85, SPPL2A, STK16, TMEM9, SYAP1, PDIA5, CCDC59, ZBTB17, DONSON, MDP1, TTC7B, EXOSC3, FOXA3, DLGAP5, PLAC1, MINDY1, STXBP2,
CDT1, JUND, ZNF747, TRIT1, FUCA2, GALNT12, ETHE1, KIAA0513, GLT8D2, UBE2QL1, TAGLN2, AHCY, BLTP3B, SLC36A4, CD55, CTTNBP2NL, COX7A2L, IGBP1, VMA22, BTBD2, THEM4, ME2, OCIAD2, DSG2, ACTR1B,
ARHGEF6, PLS1, RHOU, ISG20, CYSTM1, TIMMDC1, GRN, TRIP4, MSRB1, FTL, LOC81691, PSAT1, MTMR12, C19orf53, ILF2, UFSP2, CLCN3, TIMP1, CTSL, TBP, KRT18, CUL4B, ALAS1, RAB29, ASCC1,
DLG3, RGS5, NRIP3, SLC9A6, TOR3A, MTFP1, CREM, ZNF407-AS1, GYG1, WDR89, TMEM260, RHOQ, RNF26, HSPA6, GPX3, GPAA1, TIMP2, DUSP11, SLC35D3, SEMA4F, TRIB3, MYRF-AS1, MAGED1, NRBP1, TYK2,
HHEX, MPST, RABIF, PDLIM1, GPR137, PLAC8, EMP3, FBXO38, MTERF2, UFC1, PTBP3, LARP6, KATNB1, FBN1, RAD1, UAP1L1, DNASE2, KHNYN, CENPL, CCDC125, TLE3, ASS1, IRF6, SRP14, IFT20,
RAB23, GTF2B, ILF3-DT, ACYP1, ATP5PF, ZNF580, SYT11, RAB27A, COPRS, GCAT, CPEB1, TPD52L1, TUBG1, INHBE, MCCC1, EMG1, RAD23A, AGA, LSM11, PI3, CFL1, RAB9A, SPCS1, OR7E14P, CNTN1,
WARS1, SRP19, RILPL2, EEF1A2, PSAP, HEY2, S100A13, RABAC1, MARCHF5, MLLT11, ULBP2, NT5C, CYB5R4, CTSV, DUSP5, SIGIRR, PDZD11, BCAT1, ZBTB48, SPA17, RNF146, ELAVL4, VARS1, PPP1R2, GDI1,
LIN7A, USP38, DEDD, EIF2D, RITA1, UBE2J1, ENPP2, DDIT4, CGRRF1, FAM24B, CSNK2B, UCHL1, PPARG, APOBEC3B, SLC44A2, FLOT2, FILIP1, SELENOW, CPSF3, ANO6, ZNF680, TBX2, FAM89A, MRC2, PKIB,
RBMS2, MAPK9, DENND1A, TIPIN, MORN4, DPF2, YAP1, MRM2, IARS2, KLHL41, CAPNS1, PGD, NEDD9, BTG3, TBCA, FGD1, CEBPG, NXN, PIGP, DMKN, FAM168B, FBXO31, EEF1B2, TERF2IP, GUCY1B1,
CEP170, BORA, ICAM3, P3H2, ABCB7, ABHD8, PSMC3IP, UXT, DNAJC1, PTGER2, PTGR1, ORAI2, MAPKAPK2, LINC01097, ADAMTSL4, RUSC1, CTH, ZNF93, SAXO6, P3H1, TYW3, CNIH3, MTX2, TXNRD3, JOSD1,
SRSF12, FAAP100, SETDB1, GALNT2, PFDN1, HMCN2, GNRH1, SDK2, LOC441204, LIN7B, RAD50, APLF, XRCC2, SAAL1, RRAGC, ADAMTS1, MAIP1, PGAM1, KDM7A, MAFG, NOP10, LRCH2, ADAT3, PPIB, ERO1B,
RPS13, HAUS8, ELF4, LGALS8-AS1, INTS12, S100A10, SEPHS2, SNHG12, NELFE, ZNF711, FIP1L1, SRRD, RAB13, LTAP1, HDGFL3, SLC41A2, TNFRSF12A, IGFBP2, GNPAT, PPP1R35, WFDC21P, GNB2, DNAJC15, TAF12, CCS
